NFE2L2 KO MOUSE GSE18344 CREEDSID GENE 965
Mus musculus, Enrichr library TF Perturbations Followed by Expression

Study: GSE18344
Set type: genes differentially expressed after knockdown, knockout, mutation or overexpression of the named gene
Resource: http://www.ncbi.nlm.nih.gov/geo/

Up-regulated or higher (98):
- Tmem88 (transmembrane protein 88)
- Xaf1 (XIAP associated factor 1)
- Ocel1 (occludin/ELL domain containing 1)
- Sp4 (trans-acting transcription factor 4)
- Spin4 (spindlin family, member 4)
- Mbd2 (methyl-CpG binding domain protein 2)
- Ttpa (tocopherol (alpha) transfer protein)
- Cxcl9 (C-X-C motif chemokine ligand 9)
- Calml3 (calmodulin-like 3)
- Rgcc (regulator of cell cycle)
- F3 (coagulation factor III, tissue factor)
- Nlrc5 (NLR family, CARD domain containing 5)
- Ovgp1 (oviductal glycoprotein 1)
- Ccl11 (C-C motif chemokine ligand 11)
- Cxcl10 (C-X-C motif chemokine ligand 10)
- Golm2 (golgi membrane protein 2)
- Armcx5 (armadillo repeat containing, X-linked 5)
- Calcb (calcitonin-related polypeptide, beta)
- Isg15 (ISG15 ubiquitin-like modifier)
- Egfl6 (EGF-like-domain, multiple 6)
- Rai2 (retinoic acid induced 2)
- Veph1 (ventricular zone expressed PH domain-containing 1)
- Pop4 (processing of precursor 4, ribonuclease P/MRP family, (S. cerevisiae))
- Rbm45 (RNA binding motif protein 45)
- Chic2 (cysteine-rich hydrophobic domain 2)
- Gtpbp4 (GTP binding protein 4)
- Pcdhb3 (protocadherin beta 3)
- Akap5 (A kinase anchor protein 5)
- Abhd1 (abhydrolase domain containing 1)
- Arap2 (ArfGAP with RhoGAP domain, ankyrin repeat and PH domain 2)
- Itgbl1 (integrin, beta-like 1)
- Dmbt1 (deleted in malignant brain tumors 1)
- Efhd1 (EF hand domain containing 1)
- Cdhr1 (cadherin-related family member 1)
- Grp (gastrin releasing peptide)
- Golt1b (golgi transport 1B)
- Dnm3os (dynamin 3, opposite strand)
- Idi1 (isopentenyl-diphosphate delta isomerase)
- Ildr2 (immunoglobulin-like domain containing receptor 2)
- Cx3cr1 (C-X3-C motif chemokine receptor 1)
- Rerg (RAS-like, estrogen-regulated, growth-inhibitor)
- Gcc2 (GRIP and coiled-coil domain containing 2)
- Fzd4 (frizzled class receptor 4)
- Dhdh (dihydrodiol dehydrogenase)
- Plscr2 (phospholipid scramblase 2)
- Rbm46 (RNA binding motif protein 46)
- Gan (giant axonal neuropathy)
- Tex26 (testis expressed 26)
- Adap2 (ArfGAP with dual PH domains 2)
- Fgf18 (fibroblast growth factor 18)
- Ifit2 (interferon-induced protein with tetratricopeptide repeats 2)
- Ifih1 (interferon induced with helicase C domain 1)
- Psmd6 (proteasome (prosome, macropain) 26S subunit, non-ATPase, 6)
- Gdpd3 (glycerophosphodiester phosphodiesterase domain containing 3)
- Fap (fibroblast activation protein)
- Ankrd37 (ankyrin repeat domain 37)
- Plxna2 (plexin A2)
- Ctla4 (cytotoxic T-lymphocyte-associated protein 4)
- Uts2r (urotensin 2 receptor)
- Atp7a (ATPase, copper transporting, alpha polypeptide)
- Itln1 (intelectin 1 (galactofuranose binding))
- Tfpi2 (tissue factor pathway inhibitor 2)
- Bmp2 (bone morphogenetic protein 2)
- Fxyd4 (FXYD domain-containing ion transport regulator 4)
- Tnc (tenascin C)
- Cntrl (centriolin)
- Ppargc1a (peroxisome proliferative activated receptor, gamma, coactivator 1 alpha)
- Ywhaz (tyrosine 3-monooxygenase/tryptophan 5-monooxygenase activation protein, zeta polypeptide)
- Rgs1 (regulator of G-protein signaling 1)
- Steap4 (STEAP family member 4)
- Fst (follistatin)
- Bex4 (brain expressed X-linked 4)
- Tspan3 (tetraspanin 3)
- S100a14 (S100 calcium binding protein A14)
- Myl6b (myosin, light polypeptide 6B)
- Ddx60 (DExD/H box helicase 60)
- Ccdc68 (coiled-coil domain containing 68)
- Ccl8 (C-C motif chemokine ligand 8)
- Ifi211 (interferon activated gene 211)
- Slc6a14 (solute carrier family 6 (neurotransmitter transporter), member 14)
- Tceanc (transcription elongation factor A (SII) N-terminal and central domain containing)
- Sema3a (sema domain, immunoglobulin domain (Ig), short basic domain, secreted, (semaphorin) 3A)
- Gbp6 (guanylate binding protein 6)
- Mxra7 (matrix-remodelling associated 7)
- Tasp1 (taspase, threonine aspartase 1)
- Cfi (complement component factor i)
- Prmt8 (protein arginine N-methyltransferase 8)
- Rpl17 (ribosomal protein L17)
- Ofd1 (OFD1, centriole and centriolar satellite protein)
- Krt15 (keratin 15)
- Esm1 (endothelial cell-specific molecule 1)
- Itgb8 (integrin beta 8)
- Ndnf (neuron-derived neurotrophic factor)
- Ccr1 (C-C motif chemokine receptor 1)
- Malt1 (MALT1 paracaspase)
- Tc2n (tandem C2 domains, nuclear)
- Ramp3 (receptor (calcitonin) activity modifying protein 3)
- Sema3d (sema domain, immunoglobulin domain (Ig), short basic domain, secreted, (semaphorin) 3D)

Down-regulated or lower (350):
Cnp Coxfa4l2 Igfbp3 Cenpb Slc1a4 Tmem59l Mlf1 Slc11a1 Ctxn1 Ighg3 Mapk8ip1 Rbp4 Cep131 Bnipl Ncln Ptgr1 Tkt Ada Agr2 Cwc22 Trim29 Spta1 Entpd5 Cd79a Zdhhc24
Sdf2l1 Adi1 Ldhd Sorbs3 Cidec Arpc4 Atp2a3 Hmox1 C5ar1 Pla2g2d Il6 Fam216b Creld1 Aplnr Nckap5 Prkar2b Lrrc18 Prdx6 Cenpi Pgd Gata5 Myc Creg1 Tmem205 Sptssb
Tmem238 Hspa1b Lpcat4 Erln Pparg Arl8a Bbof1 Pgam2 Mapk15 Nr1h3 Eno2 Triobp Slc7a11 Agr3 Dpp7 Cfd Rgl3 Vars1 Igfbp2 Otub1 Cr2 Krt85 Pld3 Itgb4 Tmem35a
Ier5 Gclm Gstm2 Xxylt1 Slc40a1 Gdf10 Mdh1b Gclc Klhl42 Saxo4 Ly9 Slc13a2 P2rx7 Mgst2 Tmem182 Clec4d Gp2 Ehmt2 Fzd7 Ugt1a10 Zbtb12 Pim2 Atoh8 Numbl Vegfb
Gsto1 Stac2 Scaf1 Syt5 Srxn1 Ube2o Pglyrp1 Pir Slc39a11 Ptms Fcgrt Cdhr4 Hacd4 Them6 Ecm1 Arap1 Htr2b Efcab10 Tmc5 Slc25a10 Hspb7 Mns1 Hspa1a Gstm1 Slc35c1
Arhgdia Csk Fads2 Adh7 Ccar2 Unc13d Arhgdig Ttc21a Fgg Osgin1 Cebpb Pla2g15 Plk3 RPS4XP3 Agrp Cmbl Apba3 Septin9 Ap4m1 Lypd6b Adora1 Reg3g Tnfaip2 Pon1 Hras
Ikbke Ankrd33b Ephx1 Ikbkg Ahsp Btd Spag8 Myb Haus8 Cxcl5 Lrrc26 Capn1 Wnt4 Acsf3 B3gnt3 Abcb6 Smim5 Sstr4 Pcp4l1 Mt3 Sod3 Lypd2 Tmem38a Gsta3 Rab1b
Aldh3a1 Itgax G6pc3 Elf3 Ctse Map4k2 Reep6 Hspa2 Cfap52 Bpifa1 Mest Aldh3b1 Taldo1 Pfn1 Ghdc Gtf2h3 Ttyh2 Dnali1 Dhx34 Spi1 Hepacam Saa1 Parvg Cda D2hgdh
Il34 Chad Lrrc23 Tfec RNU7-1 Gdf15 Sp3 Zdhhc1 Bag2 Vash2 Nr1d1 Coq8b Ankrd63 Rgs11 Txnrd1 Adipoq Meig1 Thnsl2 Dolpp1 Xpr1 Me1 Slc36a1 Cfp Rnf128 Ighm
Gsta2 Lig1 Slc5a6 Angptl1 Kit Tmem231 Tm4sf5 Nfe2l2 Rassf6 Klk11 Agpat1 Ppbp Dynlt4 Slc25a22 Aox1 Gpx2 Hepacam2 Nqo1 Mzb1 Deaf1 Acsm1 Lrguk Mcoln3 SIGLEC5 Tsnaxip1
Akap14 Fbxo21 Slc16a11 Slc48a1 Arf5 Nppa Fabp7 Lratd1 Hsph1 Acox2 H3c3 Tmem150a Tekt4 Ckb Cnnm2 Ccdc40 Coxfa4 Mapre3 Dydc2 Plppr2 Plin3 Fetub Gss Sack1e Spc24
Padi2 Abcc4 Hpn Jchain Khdrbs3 Agap3 Tppp3 Alas2 Slc39a4 Bpnt1 Nudt8 Cbr3 Gnmt Gipc1 Ccdc57 Artn Ppp1r10 Ccdc122 CSF2RBP1 Misp Lad1 Btk Ppp1r35 Ggt1 Krt79
Tle5 Stard3nl Uchl1 Gsta1 Fam3d Ptk7 Gpbp1l1 Plod3 Rcc2 Ankrd66 Kif9 Tekt1 B3gnt8 Cd19 Slc27a3 Ighg1 Pdia4 Kif26b Bpifb1 Marco Has1 Foxj1 Pla2g4b Slc23a2 Abcc1
Igk Il36g Ugdh Tcea3 Gatd1 Gstp1 Sytl1 Gtpbp6 Abcc3 Blvrb Cdkn2a Ttc9 Adcyap1r1 Josd2 Lbp Ltbp4 Nudt11 Gsr Tbxas1 Acads Gxylt2 Rtl6 Rasal3 Pdk2 Man2b2
